Organism: Homo sapiens
Source: Harmonizome dataset LINCS L1000 CMAP Signatures of Differentially Expressed Genes for Small Molecules
Set type: small molecule perturbation
Association: gene-small molecule associations by differential expression of gene following small molecule perturbation
Measurement: gene expression by L1000 assay

Increased expression (55):
MAP1LC3B, LRRC17, GNAS, XIST, LEF1, GATM, CRABP2, NID1, ASNS, FKBP11, SLC7A11, GSDME, HYOU1, HPSE, MTHFD2, DDIT4, TNNT1, MYH10, MAGT1, DDIT3, CKAP4, SERPINB2, HERPUD1, 1060P11.3, COL1A1,
NUCB2, LAMB1, RHOQ, PAPSS2, DNAJB9, CHST15, SCUBE2, COL5A2, G0S2, IL6ST, MANF, THBS1, EPRS1, AQP9, VCAN, GARS1, KLF2, FKBP14, BCHE, CD36, AARS1, SEC24D, MN1, POGLUT2, CSRP2,
IPO13, SCGB2A2, SDC2, THY1, HMGCS1

Decreased expression (35):
KRT19, PKM, CXCL1, KAZN, PRR7, ADGRG2, STX1A, C1S, PTGDS, SERPING1, CCDC86, SELENOP, CXCL13, DDX3Y, PCNA, SLC1A1, CLIC4, ID1, KRT7, NPY, LAPTM4B, RPS6KA1, SLC27A2, CCN3, MAP7,
ATP1B1, RNF167, TM4SF1, TGFBR2, CCND1, CLTC, SPRY2, CXCL9, ELP1, TPD52L1

Gene list: BRD-A69815203_-666_HEPG2_6.0_h_10.0_um
